Set: Finasteride_NCI-H661
Species: Homo sapiens
Database: Harmonizome dataset Tahoe Therapeutics Tahoe 100M Perturbation Atlas
Description: Finasteride perturbation in NCI-H661 cell line (Tahoe Therapeutics)
Set type: drug perturbation
Association: gene-drug perturbation associations by differential expression of gene following drug perturbation
Measurement: gene expression by RNA-seq

Increased expression (100):
- HSP90AB1 (heat shock protein 90 alpha family class B member 1)
- COL11A1 (collagen type XI alpha 1 chain)
- HNRNPA2B1 (heterogeneous nuclear ribonucleoprotein A2/B1)
- KDM3A (lysine demethylase 3A)
- HSP90AA1 (heat shock protein 90 alpha family class A member 1)
- TMSB4X (thymosin beta 4 X-linked)
- THBS1 (thrombospondin 1)
- HDAC9 (histone deacetylase 9)
- NTM (neurotrimin)
- SRRM2 (serine/arginine repetitive matrix 2)
- YWHAE (tyrosine 3-monooxygenase/tryptophan 5-monooxygenase activation protein epsilon)
- HNRNPA1 (heterogeneous nuclear ribonucleoprotein A1)
- FNDC3B (fibronectin type III domain containing 3B)
- ZFAND3 (zinc finger AN1-type containing 3)
- EEF1A1 (eukaryotic translation elongation factor 1 alpha 1)
- SUPT5H (SPT5 homolog, DSIF elongation factor subunit)
- CTNNA3 (catenin alpha 3)
- EEF2 (eukaryotic translation elongation factor 2)
- PRKDC (protein kinase, DNA-activated, catalytic subunit)
- MACF1 (microtubule actin crosslinking factor 1)
- SLC2A3 (solute carrier family 2 member 3)
- CALR (calreticulin)
- HNRNPU (heterogeneous nuclear ribonucleoprotein U)
- ANXA1 (annexin A1)
- ZNF292 (zinc finger protein 292)
- NPM1 (nucleophosmin 1)
- HYCC1 (hyccin PI4KA lipid kinase complex subunit 1)
- ADAM9 (ADAM metallopeptidase domain 9)
- MYL6 (myosin light chain 6)
- ITGAV (integrin subunit alpha V)
- MKLN1 (muskelin 1)
- TPM3 (tropomyosin 3)
- HSP90B1 (heat shock protein 90 beta family member 1)
- DNAJC5 (DnaJ heat shock protein family (Hsp40) member C5)
- KMT2E (lysine methyltransferase 2E (inactive))
- HSPA9 (heat shock protein family A (Hsp70) member 9)
- UBR4 (ubiquitin protein ligase E3 component n-recognin 4)
- CCN2 (cellular communication network factor 2)
- AKAP9 (A-kinase anchoring protein 9)
- ITGB1 (integrin subunit beta 1)
- SPTBN1 (spectrin beta, non-erythrocytic 1)
- HNRNPC (heterogeneous nuclear ribonucleoprotein C)
- MYH9 (myosin heavy chain 9)
- ANKRD33B (ankyrin repeat domain 33B)
- EIF4B (eukaryotic translation initiation factor 4B)
- CSDE1 (cold shock domain containing E1)
- NCKAP1 (NCK associated protein 1)
- PDIA6 (protein disulfide isomerase family A member 6)
- WDR43 (WD repeat domain 43)
- ACSL3 (acyl-CoA synthetase long chain family member 3)
- USP9X (ubiquitin specific peptidase 9 X-linked)
- TSC22D2 (TSC22 domain family member 2)
- PRPF8 (pre-mRNA processing factor 8)
- NCOR1 (nuclear receptor corepressor 1)
- CANX (calnexin)
- RPS2 (ribosomal protein S2)
- USP15 (ubiquitin specific peptidase 15)
- SNRNP200 (small nuclear ribonucleoprotein U5 subunit 200)
- SFRP4 (secreted frizzled related protein 4)
- UBR5 (ubiquitin protein ligase E3 component n-recognin 5)
- PPP4R1 (protein phosphatase 4 regulatory subunit 1)
- MEF2A (myocyte enhancer factor 2A)
- CECR2 (CECR2 histone acetyl-lysine reader)
- PRAG1 (PEAK1 related, kinase-activating pseudokinase 1)
- HNRNPDL (heterogeneous nuclear ribonucleoprotein D like)
- H1-4 (H1.4 linker histone, cluster member)
- DNAJC3 (DnaJ heat shock protein family (Hsp40) member C3)
- EIF3A (eukaryotic translation initiation factor 3 subunit A)
- AKAP12 (A-kinase anchoring protein 12)
- QKI (QKI, KH domain containing RNA binding)
- PARD3B (par-3 family cell polarity regulator beta)
- PGAP1 (post-GPI attachment to proteins inositol deacylase 1)
- B2M (beta-2-microglobulin)
- PICALM (phosphatidylinositol binding clathrin assembly protein)
- ZNF217 (zinc finger protein 217)
- MBOAT2 (membrane bound glycerophospholipid O-acyltransferase 2)
- UPP1 (uridine phosphorylase 1)
- RPS18 (ribosomal protein S18)
- KMT2C (lysine methyltransferase 2C)
- LUC7L3 (LUC7 like 3 pre-mRNA splicing factor)
- POLR2B (RNA polymerase II subunit B)
- OSBPL9 (oxysterol binding protein like 9)
- EIF3E (eukaryotic translation initiation factor 3 subunit E)
- RPL11 (ribosomal protein L11)
- FIP1L1 (factor interacting with PAPOLA and CPSF1)
- HSPD1 (heat shock protein family D (Hsp60) member 1)
- FNBP1L (formin binding protein 1 like)
- PDS5B (PDS5 cohesin associated factor B)
- EIF4G1 (eukaryotic translation initiation factor 4 gamma 1)
- YAP1 (Yes1 associated transcriptional regulator)
- BCLAF1 (BCL2 associated transcription factor 1)
- HNRNPD (heterogeneous nuclear ribonucleoprotein D)
- PNN (pinin, desmosome associated protein)
- TPR (translocated promoter region, nuclear basket protein)
- NAMPT (nicotinamide phosphoribosyltransferase)
- NFE2L1 (NFE2 like bZIP transcription factor 1)
- SAMD4A (sterile alpha motif domain containing 4A)
- PHF3 (PHD finger protein 3)
- PSME4 (proteasome activator subunit 4)
- CTNNB1 (catenin beta 1)

Decreased expression (100):
VIM, TOP2A, HSPA5, FOXP2, CDH6, ARL6IP1, TMSB10, GAPDH, CADM2, CDH10, MARCKS, PFN1, GPC3, MEIS2, RALGAPA1, RBMS3, ACTG1, RPS6, BPTF, RAB31, FTL, BACH2, TENM3, SLC25A5, CENPE,
ADNP, ERBB4, NR2F1, RPS16, RPLP0, TMTC2, ARID4B, SLC5A3, RPLP1, RPS27A, ACTN4, NUSAP1, FN1, FBXO17, ZNF385D, HMGB1, PCDH7, PBX3, VCL, G2E3, CAVIN1, OGA, TPX2, RHOBTB3, NUCKS1,
CKAP2, PLEKHG1, AP3B1, TUBA1B, PEG10, SOX5, RBBP4, WDR45B, MAP1B, RPL30, ARHGAP24, ANKIB1, RERE, RPL35A, LOC102724023, SGO2, UBE2R2, ERO1A, RPL23, HP1BP3, RAB7A, GNB1, ZBTB20, P4HA1, ACTR2,
GNAS, AK1, SEMA3C, N4BP2L2, SEPTIN7, HMGA1, URI1, RTN4, CALM1, SNX6, WSB1, SIK2, RAB2A, ERC2, SPTSSA, SIPA1L3, DEK, ARHGAP15, CEP350, LRMDA, ENO1, PTPN14, MT2A, SOX2, CCNI
